# CPC017 A549 6H-cyclopamine-10.0

Organism: Homo sapiens
Source: Enrichr library LINCS L1000 Chem Pert
Set type: genes differentially expressed after treatment with a drug or compound
Resource: https://clue.io/

Up-regulated or higher (64):
ALOX5AP, ANAPC5, ATP2A3, ATP8B2, CDC14A, CR2, CTSL, DCAF11, DLD, DLGAP4, DNAJC6, DNMT1, DPT, DTNA, DTX2, EFCAB14, FASTKD5, FBXO9, GCLC, GNA11, HAVCR1, HNRNPA3, HSPG2, HTR5A, HUS1,
IDH3B, IFNW1, IFT74, IGHMBP2, IL16, IL22RA1, ITGB1BP1, ITPR1, JUN, KIAA0509, KIAA0513, KIF18B, LAMP2, LMO4, NAXD, NOTCH1, NRTN, NRXN2, NSFL1C, OR10J1, PCBD1, PCLAF, PDK3, PEBP1, PGAM1,
PIP4K2A, POU4F2, PPFIBP2, PPIA, PRPF18, PRR14, PTGDR, TANC2, TBC1D1, TCF12, WNT7A, WSB1, WSB2, ZNF407

Down-regulated or lower (46):
- ABHD5 (abhydrolase domain containing 5, lysophosphatidic acid acyltransferase)
- ADAMTS2 (ADAM metallopeptidase with thrombospondin type 1 motif 2)
- ADAMTS9 (ADAM metallopeptidase with thrombospondin type 1 motif 9)
- ADGRB3 (adhesion G protein-coupled receptor B3)
- ADM (adrenomedullin)
- AHNAK (AHNAK nucleoprotein)
- AKR1C1 (aldo-keto reductase family 1 member C1)
- ALDH6A1 (aldehyde dehydrogenase 6 family member A1)
- ASAP3 (ArfGAP with SH3 domain, ankyrin repeat and PH domain 3)
- ASGR2 (asialoglycoprotein receptor 2)
- ATF7IP (activating transcription factor 7 interacting protein)
- ATP2A3 (ATPase sarcoplasmic/endoplasmic reticulum Ca2+ transporting 3)
- BBS4 (Bardet-Biedl syndrome 4)
- BCAT1 (branched chain amino acid transaminase 1)
- BCR (BCR activator of RhoGEF and GTPase)
- CCDC81 (coiled-coil domain containing 81)
- CCL19 (C-C motif chemokine ligand 19)
- CCL5 (C-C motif chemokine ligand 5)
- CCNF (cyclin F)
- CEP135 (centrosomal protein 135)
- CERS4 (ceramide synthase 4)
- CHD3 (chromodomain helicase DNA binding protein 3)
- CIB2 (calcium and integrin binding family member 2)
- CNTNAP1 (contactin associated protein 1)
- DHRS12 (dehydrogenase/reductase 12)
- DHRS2 (dehydrogenase/reductase 2)
- DNAH17 (dynein axonemal heavy chain 17)
- DNAI2 (dynein axonemal intermediate chain 2)
- DNAJC4 (DnaJ heat shock protein family (Hsp40) member C4)
- EHMT1 (euchromatic histone lysine methyltransferase 1)
- ETHE1 (ETHE1 persulfide dioxygenase)
- EVA1B (eva-1 homolog B)
- FAM163A (family with sequence similarity 163 member A)
- FPR3 (formyl peptide receptor 3)
- GATA3 (GATA binding protein 3)
- GCAT (glycine C-acetyltransferase)
- GRTP1 (growth hormone regulated TBC protein 1)
- GTF2E2 (general transcription factor IIE subunit 2)
- HADHB (hydroxyacyl-CoA dehydrogenase trifunctional multienzyme complex subunit beta)
- HOXA11 (homeobox A11)
- IFNA2 (interferon alpha 2)
- ILK (integrin linked kinase)
- MTERF3 (mitochondrial transcription termination factor 3)
- PTGDR2 (prostaglandin D2 receptor 2)
- SLITRK2 (SLIT and NTRK like family member 2)
- SZRD1 (SUZ RNA binding domain containing 1)
